Gene list: SA-242443
Species: Homo sapiens
Database: Enrichr library LINCS L1000 Chem Pert Consensus Sigs
Set type: genes differentially expressed after treatment with a drug or compound
Resource: https://maayanlab.cloud/sigcom-lincs/#/Download

Up-regulated or higher (247):
A2M, ABCA8, ACOT13, ACP5, ADGRG2, ADH1B, ADH5, ADIPOQ, AKAP12, ALCAM, ALDH2, ALDH3A1, ALOX5, ANPEP, ANXA5, AOX1, AP1S2, APOC1, AQP3, AQP9, ARMCX1, ASPN, ATP5MF, ATP5MG, ATP5PD,
BCHE, BEX4, BLNK, BPHL, BTG3, BTK, C4BPA, C5AR1, CADPS2, CAMSAP2, CAPG, CARD8, CAST, CAVIN2, CCDC69, CCN2, CD163, CD52, CD55, CD93, CDH5, CFI, CILP, CLEC11A, CLEC2B,
CLEC3B, CLIC2, CLIC5, CPM, CSF2RB, CTNND1, CTSB, CTSC, CTSS, CYP4B1, CYTIP, DAXX, DCN, DEGS1, DEPP1, DLC1, DPYD, ECM1, ECM2, EIF1AY, ELP5, F2R, F3, FABP4, FABP5,
FADS2, FAM3C, FCER1G, FCGR2B, FGL2, FIS1, FLRT2, FMO1, FRMD4B, G0S2, G3BP1, GBE1, GGH, GLUL, GNAS, GNG11, GNLY, GPNMB, GPR137B, GPX1, GRB14, GREB1, GSTO1, HCK, HDGFL3,
HOPX, HOXC6, HP, HPRT1, HSD11B1, HSPA2, HTR2B, ID1, ID3, IDE, IFI27, IGF1, IL1R1, IL1RN, ITGA4, ITGAE, KCNN2, KDM5D, KDSR, KLF2, KRT13, KRT5, LAMA2, LAMP5, LAPTM4B,
LASP1, LDB2, LDHB, LMO2, LPL, LRRC17, LY96, LYZ, MAFB, MALL, MAOA, MATN2, MBD2, MCOLN1, MMD, MME, MNAT1, MPDU1, MUC4, MYH10, NAV3, NCF4, NDN, NDUFA3, NDUFA7,
NDUFB2, NOX4, NPY1R, NR2F2, NRN1, NRP1, NT5E, OLFM1, PCCA, PCGF2, PCK1, PDGFRL, PDZD2, PEG3, PINLYP, PIP4K2B, PLA2G2A, PLAT, PLBD1, PLIN1, PLXNC1, POLR2J, POU2AF1, PRF1, PRKACB,
PRKAR2B, PRR5L, PSAP, PSMB3, PTTG1, QKI, QPCT, RAB38, RARRES2, RBP1, REEP5, RELN, RETREG3, RHCG, RNASE1, RNF167, RPS4Y1, S100A8, SASH1, SCEL, SCNN1A, SDC2, SEC23A, SELPLG, SERPINB3,
SERPINB4, SERPINF1, SFRP4, SGK1, SH3BGRL3, SLC12A1, SLC38A6, SLC47A1, SLURP1, SNAI2, SOCS2, SPARC, SPON2, SQLE, SRGN, STEAP1, STIMATE, SYNRG, TACSTD2, TBC1D9, TCEAL9, TCF21, TCL1A, TEK, TFDP1,
TFPI2, THBS1, THBS2, TIMM8B, TM7SF2, TMEM14B, TMEM204, TMEM230, TMEM33, TPGS2, TRMT112, TRPM4, TUBB, TXN, TXNL1, TYROBP, UBL5, UCHL1, VDAC1, VIM, WDR7, ZSCAN31

Down-regulated or lower (243):
SPINT2, CXCL1, FLNB, RND3, GPC4, NDRG1, PLOD2, ABL1, TNC, PDGFC, HOMER3, SQSTM1, PLEKHB1, GLS, GTPBP4, TRIB3, LTBP3, TES, TGFB1, SPINK1, EPB41L4B, ASS1, PGGHG, SMTN, ZNF83,
RNF128, SLC2A1, SLC39A14, MAPKAPK5, AMDHD2, CPD, PLCB1, SLC14A1, GCH1, STK26, SPINT1, CA12, PNMA2, SLC38A1, SH3BP4, CBX1, FOXJ3, DUSP2, INHBE, FLNA, UBR7, ARHGEF12, SLCO4A1, TOX, DENND2D,
CEBPG, RIMS3, CRYBG1, TFDP2, FGFR2, SDC4, METRN, MYBPC1, PRDX2, SLC38A2, PLPP2, ZNF91, EPHA3, RHOF, CDK5RAP3, TPD52L1, CXCL13, ASNS, WNT5B, COL9A2, SRD5A1, PFN2, AFP, IGF2BP3, NEBL,
USP12, SLC7A5, ENPP2, PEG10, MAP7, MYB, MTA1, HSD17B2, TRAF3IP2, ITGAV, KRT23, AHSG, TRIM2, IMPA2, ABCG2, CDK18, PPM1D, ELF4, SNRNP200, GAL, FZD5, SLC26A3, TOB1, SUN1, FGFR1,
DNAJC12, TTC39A, TNFRSF12A, HMOX1, DDIT4, FOLR1, SMAD1, P2RY13, APOA2, HACD1, DLK1, TLR4, TENT5A, PPP1R3C, PTK2, PTER, CARD10, LDOC1, SLC5A6, PHKA2, IER5, NRCAM, BCL3, NAV2, CBS,
STK39, PACSIN3, MEP1A, EFNB2, HILPDA, TF, MAN2A1, TNFRSF10B, CTPS1, FKBP10, AZGP1, GOLM1, VAMP8, ARL4A, FST, KCNMB1, SNAP25, UGT2A3, DES, WFDC1, AGT, POSTN, APOBEC3B, CHAC1, CP,
IFITM1, SCGB1D2, EFHD1, NACC2, TMEM158, ACD, STC2, ADGRE1, TBL1X, VASP, AKR1C2, PERP, MT2A, TMPRSS3, CAV1, PLA2G15, ANKRD27, ABCB1, CPE, KRT19, ITGB4, CX3CR1, GABRE, TENT4A, SVIL,
CRABP1, ALB, PRPF4, LGR5, PRPF3, COL4A5, BCAS3, AKR1C3, PLPP3, PROM1, MTCL1, PADI2, DSP, KBTBD11, LTBP1, PLK1, GPM6A, YWHAE, DMD, FNBP1, KCNN4, OFD1, CHMP4A, DLX2, TKTL1,
DDIT3, TLK2, ATP2B1, MAMLD1, PDSS1, PPT1, SLC1A1, ATF4, SLC2A5, EIF1AX, VEGFA, KDM5A, DIXDC1, MFAP2, HEPH, LUC7L3, LUM, RCAN1, MICALL2, KCNMA1, AKR1C1, CGA, SOX9, PGF, REEP1,
G6PD, HSPB8, ITGA5, ERBB4, PFKP, APOB, ENAH, ACTC1, RTN2, CLU, NUCKS1, JUNB, CKB, STXBP2, GALNT6, PRUNE2, TATDN2, LGALS3
